Organism: Homo sapiens
Source: Enrichr library L1000 Kinase and GPCR Perturbations
Set type: genes differentially expressed after knockdown, knockout, mutation or overexpression of the named gene
Resource: https://clue.io/

Up-regulated or higher (300):
ACSL6 ACTR3B ADAM29 ADAM30 ADCK2 ADCYAP1R1 AGFG2 AKAP13 AKT2 ALDH4A1 ANKMY1 ARF5 ARHGEF11 ARHGEF4 ARID3A ARIH1 ASH1L ASIC4 ASTN1 AVP AXIN1 BAIAP2L2 BCAN BCR BIN3-IT1
BMAL2 BMP8A BMPR1A BTRC CABP1 CACTIN CAMK2A CAPN11 CASKIN2 CASP2 CBR1 CCDC30 CCDC87 CDADC1 CDC14A CDK7 CDS2 CEACAM4 CEP250 CEP72 CERNA1 CHRNB1 CHRNE CNNM2 CNOT4
COA1 COG5 CRB1 CRNKL1 DCAKD DGKQ DISC1 DLEC1 DTNB DVL2 DYRK1A EBI3 EDA EFNA2 ELAVL1 ELP4 EMD EML2 EPM2A ERAP1 ESS2 EXTL1 FASTKD4 FBXL18 FBXW4P1
FIRRM FKBP4 FLJ20712 FOXB1 FOXD2 FOXD3 FOXE1 FUT2 GAA GALK1 GAS1 GFRA2 GH2 GHR GHRHR GIPR GJA9 GJB3 GLUD2 GPR135 GPR173 GPR25 GRIK5 H3-4 HDAC5
HIC1 HIF1AN HIGD1B HLCS HPS1 HR44 HS6ST1 HSD17B14 IGH IGHG1 IKBKG IL12A ING1 INTS9 IQCE IQCH ITPKC KCNAB3 KCNH4 KCNJ10 KCNJ14 KCNJ4 KCTD15 KDM1A KDSR
KIAA0087 KIAA1661 KIF2A KIR3DL1 KIR3DX1 KLF15 KLHL20 KLK13 KPNA3 KRT84 KRTAP5-9 LFNG LGALS13 LHX5 LIG3 LIMD1 LOC100129648 LRRC42 LRTM1 LUC7L2 LYRM9 MACO1 MACROH2A1 MAGEC3 MAP2K5
MAP3K6 MAPK4 MC2R MCF2 MED25 MELK MGAT3 MIER2 MINDY2 MLLT3 MOCS3 MOS MPL MR1 MYOZ3 N4BP2L2-IT2 NAA60 NCOR2 NECTIN1 NFE2L1 NIPBL NTN1 NUDT9 NUP155 OGFOD2
OR1A2 OR2F1 PAIP1 PAK4 PAX3 PAX7 PBXIP1 PCBD1 PCDHGC3 PCMT1 PCNX1 PDAP1 PDZD7 PGRMC1 PHC3 PHF24 PHKB PI4K2A PIP4K2B PLEKHH3 PLP1 POGK POU3F3 POU6F1 PPARA
PPIA PPIL2 PRKCQ PRKN PRO2964 PRX PTPN9 PTPRS PUS7L RAB36 RAD1 RALGDS RASGRP2 RBBP4 RBMY2FP RFX1 RNASEL RNF146 ROBO4 RORB RPL21 RPL37 RPS24 RXFP3 SCARB1
SCLY SCN10A SCRN3 SERPINB13 SESN1 SGCD SGSM3 SHH SLC24A1 SLC24A2 SLC25A42 SLC2A4 SLC35A2 SLC38A12 SLC4A10 SLC5A2 SLC6A9 SMG6 SMO SNPH SNRNP70 SNTA1 SOD3 SRC STK11
STK24 STOML1 STX8 SUV39H2 SYNGR1 SYNGR3 SYPL1 TACR3 TAF6L TAOK3 TBC1D17 TBR1 TBX19 TBX21 TCP11L1 TIAM2 TIPARP TLX2 TMEM50A TMLHE TOLLIP TRIM15 TRIM29 TTC22 TUT4
UBE2A UBE2G2 UBE2I UBOX5 UBQLN2 UMPS UNKL URB1 USP2 USP29 USP46 UTS2 VPS54 VRK3 WDCP WDR70 WNT6 XRCC4 YIF1B ZFTRAF1 ZNF174 ZNF280A ZNF362 ZNF668 ZNF696

Down-regulated or lower (300):
OR1E1 CABP2 SLC25A22 PKDREJ FH KRT35 FBXW10B ARHGAP28 ACSM1 CIITA TTC38 UCP3 SLC1A7 DNAJB12 FOXC2 MON2 LHX1 EXOSC1 ZNF484 NEU2 MYT1 TRMU IL5RA ADCY10 LOC100130331
SNX6 SIRT5 CRYBB2 C22orf46P NOCT ICA1 BTF3P11 GRM1 ARL4D ABCB7 YY2 NPY2R IMPG2 GDF15 LAMB4 KCNB2 CEP164 POFUT2 RDH8 CHRNA10 LOC100131298 ITFG2 TRMT1 MIR622 EFCAB6
NHERF4 RBP3 PGM1 C6orf15 RS1 SDHB ENTR1 GAD2 TTLL5 FCN2 NUP88 HRH3 PI4KB MUS81 RPL12 GNL3LP1 LPAL2 MTMR8 RSPH6A GUCY1A2 ZNF471 LOC100294145 TPT1 GAS8-AS1 KLHL4
B4GALT7 ETV3 ZNF324B GCGR LOC100130741 VENTX ZNF536 OR7E19P TNNI3K ZFX LRAT RAB3GAP2 TRIP11 EEF1G PVT1 CRTC1 LINC01558 DRAP1 RPGRIP1 INPP1 BTBD7 TEX13A HTR1E ZNF345 NPHP4
PPP4R2 TDRD1 ACTL7B DDX28 BRD8 SPAM1 ACKR2 PHAF1 ARMCX4 LINC00474 CAMP IL11 WDR25 GRIN2B SLCO1A2 NOL12 NIPAL3 AVPR1A RPL27 GJA8 TUBGCP2 SLC7A10 HRH4 DNAH17 ELAC1
FOXE3 SLC9A5 CALU C13ORF41 CHRNB3 LRCH1 ZFPL1 ZNF821 ZC3H14 SOCS7 LOC100287483 TRPA1 FETUB MIIP EDRF1 SYT12 PRR34 SPATA1 KIAA1654 ART1 IFNA6 KCNJ9 DKFZP434A062 EVI5 TMEM143
CHRNA6 CDK11A PRPS1L1 DRD2 CCNT2 GABRA6 CBLB ZNF385D ZFP2 PRSS23 MFAP3 MRPL20 AMELY PDIA2 AOC2 OXCT2 CNGB3 CAPN2 KCNE2 SPATA31C2 RASA3 TMEM238L HUNK SCN2A RPS29
PFKFB1 ZNF197 OR2B6 NVL ACKR5 ZBTB1 SNTG2 NACA2 DDX18 RPS4X ECHS1 TNP2 MKRN3 ASPHD1 TRIM48 ARSJ ZC2HC1C GRM8 WDR46 GRM4 GCNT2 ENTPD5 HTR7 RPS10 LOC100507164
CST8 PCNX2 RPS6KA6 CUL9 CDKL5 FLJ11710 NHLH2 NAG18 UBA3 THPO RIMS2 TAS2R9 HEXA-AS1 NSL1 PCDHB1 ADRA1A SPTB OR1F1 CBLN1 SIT1 IARS2 GRIN2C DGCR11 RGS2 CROCCP3
LRRC41 SUCLG2 PFKFB4 FAM66D DCAF13 ABCD4 FRS3 MYBPC3 LOC145678 CCDC177 CYLC1 FSTL4 ETFB TTTY2 FBXO28 ZNF205-AS1 GDNF NUDT7 KRT37 RGSL1 OR12D3 EIF3A HOXD12 ZNF221 DLX6
GNAO1 MRPL9 USP22 AVPR2 KCNK10 TFPI2 POP4 RGP1 NDST3 NPAP1 METTL5 ADAM20 MTOR NDUFAF5 HYAL4 SYNGR4 GGTLC2 PYGO1 PSMD4 RPL9 NEURL1 CRX CYP2B6 NRIP2 DOHH
ATG10 MTHFD2L FASTKD1 LOC57399 VWA7 GPLD1 POU4F3 ACTG1 PTGDR KRT3 KSR1 ERC2-IT1 HARS1 SPACA1 MCFD2 METTL4 HEMK1 PSMD6 ACADS TUB GNAS ZP2 CLDN11 EFR3B WSCD2

Set: VDR knockdown 96h HCC515
